Organism: Homo sapiens
Source: Enrichr library LINCS L1000 Chem Pert
Set type: genes differentially expressed after treatment with a drug or compound
Resource: https://clue.io/

Up-regulated or higher (95):
AAK1, ABCA1, ACKR4, ACTL7A, ADAMTS8, AGER, ALOX5AP, ANGEL2, ANKRA2, AP1S1, APOBEC3A, ARHGAP33, ATP2B1, ATP8B2, ATXN10, BCL7C, CALU, CASP1, CCND2, CD93, COPS7B, COPS8, CYP1A2, CYP51A1, DCAF11,
DNMT1, DPT, DPYSL4, DTNA, EHD2, EI24, EN1, EPS15, FAM135A, FAM182B, FAM234B, GBE1, GGCX, GOLGA1, GPR63, HAVCR1, HNRNPA3, HSPG2, HUNK, HUS1, IDH3B, ITGB4, ITGB5, JUN, KDM4A,
KIAA0319, KIF18B, KLRC3, LOXL2, MAP4K5, MEIS3P1, MELK, MIS18A, MSX1, MTMR7, NASP, NBR1, NCR3, NR4A3, NRP1, NUDT18, ODF2, P2RY2, P4HA2, PDLIM4, PIGF, PIP4K2A, PNOC, PRDM5, PRDM9,
PRR14, PRY, PTMA, PTPRB, RAB3GAP1, RAD50, RAD51C, RTN3, ST8SIA2, SYTL2, TAPBPL, TBC1D1, TIMCC, TLE6, TM4SF1, TNFAIP8, UBAP2L, ULK2, VWA7, WFDC8

Down-regulated or lower (152):
PLS1, GABRG2, GRK3, DAXX, GABRR2, APOBR, ACTB, ELAVL1, BACH1, CYP2D6, IARS2, KIF2C, AURKA, FRAT1, CADM4, ITGB5, ARF4, FBXL6, AKT3, HIKESHI, MYL9, FOLH1, CRISP3, SACK1E, GFI1B,
MVB12B, DSCC1, FBXO11, RBM6, NFKB2, CANT1, HPRT1, UTP25, ATP5MJ, LSR, OXCT1, CRK, PSME2, APP, CD209, ZC2HC1C, CHD9, CCR9, C2CD2, AMD1, CDKL5, GOLGA7, TNFRSF21, ZNF862, SATB1,
STAT5B, ABCC3, CES3, ATP6V1D, HROB, CD84, RTL10, CCDC144A, GNPDA1, FGFR2, ALAD, NIPSNAP1, FGF18, CENPE, CARD10, DDOST, FBXW4P1, SH3BP5, ABHD2, AMACR, ALMS1, APOC4, DNAJC1, DUSP3, CEBPE,
IFNA2, CRYGC, ADGRB3, LAGE3, DHRS2, JMJD6, ALOX12, LINC00574, ARL1, HK3, COL5A1, KIF14, FUBP1, ARMC8, CA4, ACAT1, CETP, OARD1, SPAG7, CAPRIN1, ELF5, CIAO3, ASGR2, ARHGDIB, PUM2,
EPRS1, CD86, RPL39L, DCAKD, BBS4, CLDN9, BAD, CYP17A1, ARSB, GIP, COASY, TSPAN6, ASB1, BCL7A, AGBL2, BECN1, SMNDC1, KIAA0753, BCAT1, FMO2, DIP2A, H4C4, FERMT2, CAPNS1, FBP2,
DENR, H2BC5, BHLHE40, PRR7, BRCA2, RAB21, HRK, GK, DEGS1, DBN1, HAMP, ARIH2, ADCY1, FOXO1, CCL19, CALR, ESRRA, CD47, EED, CHIC2, ARHGEF40, ACOT13, ANKHD1, BLK, CNOT4,
HDAC6, HNRNPH2

Gene list: CPC014 PC3 24H-hy-11001-10.0
